Organism: Homo sapiens
Source: Enrichr library LINCS L1000 Chem Pert
Set type: genes differentially expressed after treatment with a drug or compound
Resource: https://clue.io/

Up-regulated or higher (74):
AASS, ACTG1, ADAM11, AGK, AMDHD2, AP2S1, APOE, AQP1, ARHGAP33, ARHGAP35, ARHGEF3, ARID5B, ASRGL1, ATG9A, ATP11A, BCL7C, BCLAF1, CACNG5, CARMIL1, CCL25, CCND2, CCR9, CD4, CLDN7, CYLD,
DCAF10, DICER1, DNAJA3, DR1, DUSP3, DUT, DYSF, EDA, EN1, FBL, FBXL12, FOXJ2, G0S2, GABRB3, GLP2R, GLRX3, GPR22, HAS1, HDC, HEMK1, HLF, HNF4G, HOMER2, HR, HSP90B1,
HSPH1, INKA2, JPT2, JUN, KLHL21, KLK3, LAP3, MAIP1, NOS3, PAN2, PHKB, RAD50, RAD51C, REG1CP, SH3BP5, SORBS3, SOX11, SYK, TAF1A, TCERG1, UBE2C, UTP14A, XPNPEP2, ZNF586

Down-regulated or lower (16):
ADAM5, AGGF1, ANO10, BMAL1, CCT3, COPB2, CPSF7, ENOPH1, ETF1, GFRA3, IDH3G, IL6ST, LSR, PPIE, STAT5B, YIPF1

Gene set: CPC013 HT29 6H-st4029573-10.0
